# vancomycin

Organism: Homo sapiens
Source: Harmonizome dataset LINCS L1000 CMAP Chemical Perturbation Consensus Signatures
Set type: small molecule perturbation
Association: gene-small molecule associations by differential expression of gene following small molecule perturbation
Measurement: gene expression by L1000 assay

A complex glycopeptide from Streptomyces orientalis. It inhibits a specific step in the synthesis of the peptidoglycan layer in the Gram-positive bacteria Staphylococcus aureus and Clostridium difficile. (Chemical Entities of Biological Interest Ontology, CHEBI_28001)

Increased expression (8):
CASP10, ZMYM2, UBQLN2, NFKBIB, RRAD, TATDN2, RRP8, DFFA

Decreased expression (5):
- TOMM34 (translocase of outer mitochondrial membrane 34)
- CERS6 (ceramide synthase 6)
- PIGT (phosphatidylinositol glycan anchor biosynthesis class T)
- PTPRO (protein tyrosine phosphatase receptor type O)
- REPS2 (RALBP1 associated Eps domain containing 2)
